Organism: Homo sapiens
Source: Enrichr library LINCS L1000 Chem Pert
Set type: genes differentially expressed after treatment with a drug or compound
Resource: https://clue.io/

Up-regulated or higher (31):
- ATP9A (ATPase phospholipid transporting 9A)
- BPTF (bromodomain PHD finger transcription factor)
- BTBD3 (BTB domain containing 3)
- CLGN (calmegin)
- COLEC12 (collectin subfamily member 12)
- GNB5 (G protein subunit beta 5)
- HERC5 (HECT and RLD domain containing E3 ubiquitin protein ligase 5)
- HERC6 (HECT and RLD domain containing E3 ubiquitin protein ligase family member 6)
- IFIT1 (interferon induced protein with tetratricopeptide repeats 1)
- IFIT3 (interferon induced protein with tetratricopeptide repeats 3)
- IFRD2 (interferon related developmental regulator 2)
- IL13RA1 (interleukin 13 receptor subunit alpha 1)
- ISG15 (ISG15 ubiquitin like modifier)
- LAPTM4B (lysosomal protein transmembrane 4 beta)
- LDOC1 (LDOC1 regulator of NFKB signaling)
- LY6E (lymphocyte antigen 6 family member E)
- MAGEA3 (MAGE family member A3)
- NELL2 (neural EGFL like 2)
- NGRN (neugrin, neurite outgrowth associated)
- NR1D2 (nuclear receptor subfamily 1 group D member 2)
- NR4A2 (nuclear receptor subfamily 4 group A member 2)
- NTS (neurotensin)
- PRAME (PRAME nuclear receptor transcriptional regulator)
- RSAD2 (radical S-adenosyl methionine domain containing 2)
- SHC1 (SHC adaptor protein 1)
- SNAI2 (snail family transcriptional repressor 2)
- SNN (stannin)
- SPON1 (spondin 1)
- TRIM2 (tripartite motif containing 2)
- XAF1 (XIAP associated factor 1)
- XYLT1 (xylosyltransferase 1)

Down-regulated or lower (40):
ACTN1, AK4, AQP1, ARMCX6, AZGP1, CBR3, CXCL10, CXCL8, CXCL9, EDN1, EIF5, GBP1, GGH, HLA-DQA1, HMGCS1, HSPB8, KLF6, KRT14, KRT5, LCP1, LDLR, LTF, LYZ, MAPT, MSMO1,
MYB, NRN1, PNP, PTHLH, RARRES1, RBPMS, RELN, S100A2, SELE, SERPINE1, TACSTD2, TAGLN2, TFAP2B, TNS1, TPM1

Gene list: LJP007 HA1E 24H-AT7867-0.12
